Organism: Homo sapiens
Source: Enrichr library L1000 Kinase and GPCR Perturbations
Set type: genes differentially expressed after knockdown, knockout, mutation or overexpression of the named gene
Resource: https://clue.io/

Up-regulated or higher (300):
ALKBH4, PDZD7, BAZ2A, GPR162, PKD2L1, RBMS2, HOXB1, FBXL18, H2AC15, CEACAM4, TNXB, MKRN7P, ELAVL3, UPF1, GRIN2C, VWA7, AGAP2, TBC1D29P, CSNK1G1, LOC100294145, TJP1, ZBTB7B, KCNC2, CYP2U1, KCNG1,
ETV3, GPC1, DDX3X, ZNF696, PDCD1, FAN1, ARR3, GUCA2A, TMEM74B, IL21, LAMA1, TCL6, ZNF614, DOC2B, NECTIN1, SRGAP3, DCAKD, TRIM15, WSCD2, PRDM13, PLK3, EXTL1, CCDC40, DNAAF8, KIR3DX1,
CRYGC, TMEM161A, CDH15, PRDM11, DISC1, DENND6B, FFAR3, RBM17, SEMA7A, KLK14, RPL10, GRIK4, IFNA6, SHARPIN, TACR2, GLP1R, LOC100131825, HOXD9, GRM4, SLC4A5, PPP1R37, RTEL1, SP3P, SBF1, RBPJL,
IBA57, CIITA, OR2H2, GRK1, GRIN1, CACNA1E, TACR1, PTPN11, WAPL, LINC02249, ARNT, AFG2B, H1-6, TMEM212, RXFP3, GABRR2, SERPINA10, MAGIX, FSTL4, SPTLC3, PCDHA10, SLC6A7, RB1CC1, DTNA, HYDIN,
SPTBN4, SLC34A1, CHRNB2, BCL2L10, GRM7, RAI1, FAM110D, NPAS1, MIR600HG, CRACDL, ADM2, SYT12, C5AR2, CHRNG, LOC284244, DPF3, MAST2, LIG3, H2AC13, GPR32, SPDEF, DNASE1L2, LILRB5, UBE3A, GRAP2,
UNKL, OGFR, HABP4, LINC01565, OSGIN1, LRRC14, FAM182A, WNT11, FLJ11710, MTHFR, ACOX1, CREBZF, MAPK4, OSBPL7, ZNF235, GMEB2, GTPBP1, KCNA2, FAM120C, PLCH2, MYF5, SNTB2, AKT2, TLX1, DNAAF1,
STMN3, GJC2, EED, CARD14, CST8, ALX3, CACNG5, WNT8B, TBCD, RHO, APOE, EXTL3, NAV3, NIPBL, ETV2, FLJ11292, LOC100507284, DOCK6, CMKLR1, HOXC8, OXT, KCNQ4, ZNF613, UBC, H2AC4,
TBX10, ZNF460, S100A5, TRBC2, SLC48A1, TSPY1, CCDC82, ROBO4, CLCN1, PSD, TEDAR, TREH, HEYL, CHRNE, PRKAG2, GPR25, FAS, PRKCG, SNPH, SLIT3, LCMT2, PLEKHG3, BTN2A3P, SEC24B, LHX5,
NKX2-5, BTNL3, TRBV10-2, GNB1L, CACNA1G, PDX1, BRF1, SDK2, RBP3, TMC7, CR1, MEGF8, C3orf36, PTMS, MYT1, VPS16, SIGLEC8, SIX5, DRD3, DUX4L8, ARHGEF15, CBX2, NEUROG3, FGF23, ELL,
ZNF324B, VSX1, LOC80054, STAT5B, BRSK2, LMAN1L, KCNH4, ARAP2, TRPC7, RSPH6A, MTNR1B, NFKBIL1, IGLV6-57, HTR5A, CRYBG2, TBX6, GOLGA8G, DENND3, SLC39A9, SUGP2, MGAT3, CRYBB3, INSRR, PRX, PLEKHH3,
HGC6.3, JRK, KCNA6, NEU2, LTB4R2, KAZN, CCDC85B, LOC646934, TNR, PCDH1, FBXW7, MLL4, SLC15A1, KCNC4, PAK4, EXOSC4, SLC26A1, MAPK11, RAX, DKFZP434A062, DRD4, ZNF335, IGSF9B, NBR2, MYCNOS,
NRXN3, POU2F2, PSG9, MDM2, CPLANE2, SLC49A3, RAB40AL, ZNF343, L3MBTL1, LIN37, FGF6, TIMM17B, BMP8A, ZNF79, OPRD1, SLC30A4, LIM2, DCLK2, KAT2A, PHC3, SLC29A3, KRT8P12, CFAP74, ARL4D, MMP16

Down-regulated or lower (300):
CUZD1, IL1RAPL2, ADRA1B, KLHL22, YJU2, MIOS, AKAP6, CCND3, SLCO5A1, ARHGAP1, GYS1, FRS3, SPHK2, PARPBP, CCN2, CTAGE1, RMND5B, SMIM2, HADHB, EPM2A, DSN1, BRCA2, MCM3AP-AS1, DEFB126, ZNF507,
KRT84, PARP6, DLGAP2, VPS13A, ERCC6L, AGK, KDM3A, ACSL6, CYP20A1, KLHL20, MAL, USP49, KIT, ING2, TPI1, ZNF23, CDY1, CLPP, HDAC6, SOCS6, SAP130, LTBP4, ARMC9, ACAD10, CCNK,
PCNT, RBL1, MLLT10, PCDHA9, AKAP10, PPY, AZGP1P1, H2AP, TRIM62, XPNPEP3, FAM163A, MCF2L2, DNAJC4, SLC25A30, RBFA, NRG1, RNASEH2B, IRGQ, KIF15, CLN6, TOR1A, POLR2D, EYA3, CRIP1, SULT1E1,
CYB5R4, GCGR, WASHC3, NDUFA9, TTC31, EDDM3A, CADPS, ZBTB24, DNAH2, NOP14-AS1, PHF7, STRADA, RETREG2, VPS26C, ORC5, LZTR1, CEP97, BTBD7, ALK, SPRYD7, GMCL1, FAM86B1, SELL, DNAJC22, EBNA1BP2,
P2RX2, CEP72, CNPPD1, LILRA1, PIP4K2A, VPS41, STX4, C1orf50, CHRNB3, IAPP, RFC2, PTPRJ, ONECUT1, PRMT2, SHMT1, OR2J3, PCDH11X, POLR2L, LINC01587, SCUBE3, IKBKB, GFM1, ASIC3, ZCCHC4, CENPO,
ATF6, PNLIP, USP32, P2RY4, EIF5A2, BCKDK, TBC1D22A, MTRF1, GPR85, DONSON, PARP3, CNNM3, GPS2, COL4A3, SPATA1, TEX41, PDE4DIP, BUB1, NOCT, TRPM3, GPX5, TRMO, IDI2-AS1, GPR107, ATP5F1A,
HOXA7, MYOT, ICE2, TOP3A, DNPEP, INPP5B, SERPINA3, CEP135, FBXO4, ACADS, RAD51, LINC01558, NT5M, PCYT1B, USP39, PLK4, DOK2, SPACA1, CEP162, IRF2BP1, ETV5, SLC27A2, ITGB1, CCDC7, SUPT20H,
AAMP, CPS1-IT1, CCN1, LOC257152, KLHL7, AMOT, SNAPC3, MAGEC2, PAX3, IFNA2, RBM34, NCOR1, RHBDD3, TEDC2, RRP8, FZR1, LDHAL6B, DCTN1, PPP1R3A, SKA1, FKRP, F2RL2, PPARGC1A, SLC35F6, ONECUT2,
KHK, TBL2, TRAIP, AMELX, NAGA, PREB, DUS4L, ANXA2P1, DIAPH3, PRDM5, ELSPBP1, BTN2A2, KLF12, FANCC, NCAPH, ATP11A, NIN, TMEM39B, ERCC4, TXNDC9, CASP8AP2, RAD51B, ZNF174, OR7A17, SPC25,
CENPI, LOC100130331, YIPF1, CBLB, KIF18A, HJURP, AMACR, KIF23, RASGRP2, CHRNA6, WDHD1, SGF29, GLRX3, ARHGAP11A, FBXO41, PCDHGA11, SLC6A16, CHMP3, SNTG2, TXNRD2, RAB11FIP3, SCLY, KRT36, MYOZ3, PCDHGC3,
FBXO5, CCNE2, COPS3, TIMELESS, TBC1D10B, PLCH1, IBTK, OR2W1, MTNR1A, PPARA, ULK4, EPB41L5, SLC5A12, ACTR8, PIWIL1, POU4F2, TPGS2, PALB2, FAM13C, PAX9, ZNF142, CDC25C, TAAR3P, PEG10, COX10,
NEK2, CHAT, OR12D3, NUDT7, DMC1, MIS18A, SENP3, GAD2, GRIK3, SLC30A3, ZWILCH, CRCP, HFE, SMARCB1, INVS, SCN5A, RFWD3, LINC00837, SEMA4F, KCND1, RASAL2, SMYD5, PAPSS2, SPATA6, KCNK13

Gene list: TAOK3 knockdown 96h HA1E
